Gene list: MCF7 TOZASERTIB 1ΜM 24H
Species: Homo sapiens
Database: Enrichr library Sciplex Drug Perturbation Signatures 2025
Set type: genes differentially expressed after treatment with a drug or compound
Resource: https://jaspar.elixir.no/

Up-regulated or higher (496):
CALCR, GIPC1, ANK3, BBLN, CTNNA1, PKN2, CTSD, PUM1, ECHDC2, TLK1, NCAM2, EEF1A2, FBXW5, GLRA3, DSCAM, USF3, TET2, PRCC, PPM1D, KRT8, RAB10, TMEM267, UBA6, ZCCHC7, ZSWIM6,
RPL37A, PODXL, ZDHHC24, HNRNPA2B1, DOCK8, TSC22D2, RPRD2, GREB1, BMP2K, PI4KB, ITGB5, KDM5B, CLOCK, YWHAB, RARS2, BRD10, AFF1, MED13L, FLNA, NF1, UBTD2, ABAT, OSBPL9, HSPB1, NRDC,
RALGPS1, CYBA, RPS4X, FLVCR2, SPATA13, ATP6V0B, TIMM23, AEBP2, MARK3, CDPF1, EZR, COG5, TXN2, GRINA, PIGB, NCOA3, PTPRK, EXOC3, ABL2, OTUD4, WAC, MMAB, ACOX1, UNC13B, AHCYL2,
VHL, PARD3B, TIGAR, PPP1R15B, ACSL3, WNK1, ZFR, ARHGAP15, MOCOS, SAMD12, MAP3K2, PIAS1, COX5B, TUBA1B, CAMSAP2, SSR4, EIF4EBP2, PPDPF, SEC24D, RPS17, CNBP, GLS2, MED12, GDI1, CAP1,
XBP1, UGDH, MGME1, PIP5K1A, KIF5B, MB21D2, S100A10, NHS, CTNNA3, SLC1A1, SECISBP2L, CLTB, PUM3, EIF2S2, TMEM64, RASGRP1, BCKDHB, ANKRD50, PKM, SPTSSB, NR4A2, RPS12, PHACTR2, MBOAT1, TAOK1,
CROT, MLPH, RPLP1, NFAT5, SRGAP2, STOM, TNFRSF10B, ZMYND11, TFAP2C, COBLL1, NVL, ZHX3, NECAB1, UBE2R2, OXSR1, RDX, TGFB1, H2BC5, POTEF, ILKAP, EVL, SMIM14, TUBA1A, RB1CC1, ANKRD17,
LRIF1, RAP1B, PALLD, NDUFB2, SEC24A, PDZRN3, CCND1, GNAS, FBXL5, CCT4, ATXN3, TRPM7, PPP2R1A, GABPB1, MIDEAS, ATG10, RPL9, GALNT15, AFF4, CERCAM, RAB21, MAP4, THBS1, MOB1A, SYTL2,
PDE8A, PAPSS2, COL12A1, TAF3, TMOD3, FOSL1, SOD2, WDFY3, MICU1, RPS21, LGALS3, STX16, PPP1R13B, MBNL1, FAM193A, GDF15, ANO10, KRT18, GFOD2, SYNJ2BP, RIC1, STK38, EEF2, CADM1, SESN2,
LRPPRC, SNX29, PLXDC2, VKORC1, DSPP, OSBPL10, APBB2, TECPR2, NQO1, ZFAND6, LASP1, ILRUN, CHST15, ATP6V1F, SLC44A1, ATXN1, ZMAT3, SFTPA2, ACVR2A, NCOA6, MAP2K2, WDR44, ATP5F1E, IGSF1, ADNP,
HOMER1, JAK2, RPS7, EIF4G3, BCAS2, ABI1, CEMIP2, DNMBP, ARHGAP29, RCOR1, RNF10, PACS2, GPRC5A, SDC4, LRRC41, UBE2Z, JTB, MDM2, ST6GALNAC2, UBE2K, RYK, SERINC5, CTBP1, RGS6, NRF1,
RPS27A, ZNF394, TENT4B, GAPDH, PLA2G12A, BAX, SCFD2, PXDN, KIAA0513, DDI2, ACER2, ITPRID2, STX6, SLC35E1, PATJ, DCLK1, MDN1, LOC102724023, ZNHIT1, EIF5B, RAB7A, PLCB1, ACTR2, SULF2, MALRD1,
TPM1, PTK2, ZNF566, SFXN2, CTNNB1, H2AC6, TMEM165, RSU1, HS6ST3, LRCH3, UBL4A, LONRF2, GTF3A, HNRNPH1, VPS39, CD59, MBTD1, RBL2, DOCK1, UBC, MAP4K3, ARIH1, ENSA, KRT19, CYB5B,
SCYL2, KMT2C, RARA, PSMB6, GGA1, STARD10, CDYL, RPL38, ENAH, TKT, TUG1, ERBIN, RPS6KA3, ZC3HAV1, EXOC5, ARID3A, LRP1B, RPLP0, PSD3, NME1, RPL36AL, COL4A5, TMEM164, CLDN4, LRBA,
FBXO22, PSMA7, NHERF1, ITM2C, RFX7, CLTC, DNAJC13, RAD21, SHTN1, RHOBTB3, ABTB2, CERS6, DPM1, DDHD1, NFIB, AK1, NXNL2, ADAMTS9, RERE, ATAD2B, ELOVL6, LNX1, RICTOR, CAMKMT, COX6B1,
PTPN13, ELOF1, TMTC3, TIAM2, CSNK1G1, CATSPERG, RAB3GAP1, MED13, REEP5, KPNA1, TBX2, SEC11A, NUP58, MRPL13, ATOSA, KDM2A, TIAM1, ASH1L, KIAA0825, CRTC1, COPS9, TOGARAM1, ERBB4, ORAI2, PIGU,
EPS15, ESYT2, PBRM1, BSG, GLCCI1, RPL31, PFDN4, MYOF, AGR2, ADIPOR2, PSMA2, PSMD5, TMEM181, RAB6A, USP40, AAK1, ARHGAP24, DDB2, NFATC2, ATG7, COX6C, CSDE1, CERT1, NCBP3, CA12,
PRKCH, EMP2, ENTREP1, KPNA6, ATP13A2, PARK7, LCOR, MAST4, RRM2B, VPS72, CXXC5, DDX17, DNAJA1, MCL1, NR6A1, PSMA3, NDUFA2, GLG1, GPATCH2, KRTAP11-1, ARFGEF2, TNFRSF21, ASAP1, GSN, NBEA,
AGFG1, POLR2B, MYO1E, ST3GAL1, HERC4, LSM4, RPL39, MTG2, SLC9A7, DCTN2, PUS7, INVS, C1QTNF6, ASCC3, SPG11, CDC14A, CYP20A1, DNAJC16, SENP6, APPBP2, FAM193B, FAM107B, CASK, TAB2, CREBBP,
GBE1, KDELR1, MAML3, UBAP2, TASOR2, PRR14L, MYL6, IGFBP4, TFF3, CSNK1A1, FBXL20, MAF1, UBE2E2, POLH, NPNT, BMPR1B, INIP, AFTPH, ADAMTS19, RPL11, TRIO, IRAK1, PRXL2A, H3C4, EPB41L2,
KIAA1217, GID8, SEMA3C, ABL1, EMCN, STRN3, TM7SF3, SEPTIN9, THSD4, RUNX1, RSL1D1, EIF2AK1, PTPN21, SERPINB6, CCNY, ZNF654, RNF115, GPC6, ZNF609, RGS12, SMYD3

Down-regulated or lower (499):
JMJD1C, SETDB1, RNF130, PCM1, SLCO3A1, NAA25, RPS2, APRT, MCCC1, LMTK2, MELK, TLN1, IFITM3, NCKAP5, ARHGAP32, SRSF4, DLG1, ZNF638, PRR11, ADGRL1, PPP1CB, UTRN, PSMC3, SCAPER, TFRC,
MAP3K1, NCAPG2, DROSHA, COPS6, DERL1, MAD1L1, HNRNPC, PRKCE, PAWR, CDT1, CPSF6, MCM4, CLSPN, ELAPOR1, RPS28, BCLAF1, RPL30, GPHN, SHANK2, RPS18, THADA, P4HB, SLC1A5, HDGFL3, SON,
MRTFB, KNTC1, ARB2A, SNX6, DPH6, TMCC1, NUP98, PLCB4, PREX1, EEIG1, DHCR7, NAALADL2, SPATA7, ZNF217, SIPA1L1, FOXRED2, NOP53, MGAT5, NBAS, ATAD2, CMSS1, AHNAK, VKORC1L1, TPR, LSM14A,
PTBP3, STT3A, PCNT, R3HDM2, CCDC14, NOP58, KCNK1, TRAM1, RFWD3, NLN, TRPS1, PRRC2C, HIVEP3, UBE2D3, ASAP2, TAPBP, ROCK1, PARN, FUBP1, SDK1, ITGB1, TRIM25, PLEKHA5, SIPA1L3, CENPF,
ADGRG6, ZFHX3, RAD51C, ARHGEF10L, CDK5RAP2, MLEC, CSE1L, MAGI3, CNKSR3, COA1, BLM, ZNF644, UBN2, FDPS, NIPBL, FUCA2, RSF1, CSTPP1, XRCC5, DYRK1A, SIAH2, TMEM150C, TLK2, ATP2A2, MPP7,
NPDC1, SLC23A1, ZKSCAN1, GSE1, DTD1, SPTBN2, ADAT1, ATIC, VPS41, HEXA, PDS5B, AKAP9, CCT2, SCYL1, PPM1E, SLC16A7, CUX1, ARPP19, UTP18, TENM3, LATS2, DHDDS, ENOSF1, ACAP2, LAMP2,
PTPRA, H4C3, FREM2, GNA14, BTRC, TRERF1, BRAF, LIN54, CENPP, CANX, NRG3, SYNE2, PLXNA3, FNBP4, CHD9, CELF1, TMEM245, HNRNPU, RBM6, REPS1, OGA, EP400, CCM2, MYBL2, COL18A1,
RPS16, PDXDC1, MRTFA, LGALS3BP, ST8SIA6, PRKDC, PIK3CB, DNM2, RBL1, SMCHD1, RPN2, DIAPH1, STRBP, CDV3, ACACA, SMARCC1, NAPEPLD, BRWD1, SCAMP3, PRRC2B, LCORL, PTCD3, STK4, PARD6B, EIF4G1,
JARID2, RPL12, OLA1, CCSER1, RPLP2, ANKLE2, ANP32B, SLC39A6, LSG1, CDKAL1, CCDC93, ADCY1, MXI1, FOXO3, UBE2G1, PIK3C2B, ITGB4, IFI6, SLC24A3, SOS1, ACTR3, FARP1, BRIP1, ARHGAP11B, ATRX,
PSMD12, DYNC1H1, RTN4, WWOX, DHTKD1, RNF169, MECOM, ZMYND8, GLI3, SLC25A1, HECW2, CHD1, CALM1, EHBP1, CELSR2, SASH1, PRLR, PICALM, TANC2, ELF2, CHD7, SRGAP1, MCM9, SET, SFPQ,
DNPEP, SLMAP, RPS5, SGPP1, SETX, XPO4, MKI67, LIN52, BLTP3B, EPCAM, BCL9L, NBPF10, HACD2, TM7SF2, TFF1, CAPZB, BRI3BP, PCED1B, MTA3, SATB2, SARS2, CDK4, PERP, PLEC, NFIA,
TEX2, PLXNA4, HM13, GDI2, MACROD2, USP32, TSTD1, VANGL1, MYH10, NOL11, EIF3B, UIMC1, DIAPH2, CYRIB, ARHGEF28, GON4L, SCUBE2, HMCN1, GATAD2B, SPTLC2, LRIG1, THRAP3, ARSG, TCERG1, GRHL2,
MYO1B, SENP5, EIF4B, CPA6, PLOD3, CTDSPL2, ZMYM2, RPL8, BRCA1, RABEP2, RPL15, LARGE1, RPL14, SPPL2A, KRIT1, FZR1, ARID1B, KMT2A, RRBP1, PCDH7, MPP3, EPS15L1, GRTP1, AGO2, ADAR,
PPP6R2, SPIDR, HP1BP3, SRRM2, PPP1R12A, BIRC6, GSPT1, APLP2, GINS1, WDHD1, LDLRAD4, PNN, NINL, SNRPD2, CTSA, SLC25A36, STK24, TMBIM6, STXBP5, BCAS3, NCOA2, IST1, PCCA, UBE4B, NUP155,
NUCKS1, SMC4, AHCTF1, ARID4A, BCAS4, TUBD1, RPS9, PCNX1, TPM3, KDM4C, ATP8A2, RPS8, MCM3AP, HSPA5, MLH3, PBX3, ENO1, HERC6, RTN3, STAU1, HNRNPD, PARD3, NR2F2, MYO5C, SERINC1,
MUC1, SRP72, MACC1, ZXDC, KIAA1958, SLC6A14, NOS1AP, POLA1, ELF4, ODF2, ATXN2L, RUFY1, ITCH, EFR3B, RNF19A, ABCB9, BRCA2, FANCA, NUMA1, ASPM, BICRAL, SHISA9, CENPK, FXYD3, SLC16A6,
LRP5, CELSR1, VSIG10, CMIP, NSMCE2, BCAS1, BMP7, CALCOCO2, RPS29, FAM174B, TRIM37, ZNF804B, EIF3A, COX4I1, GATA3, CNOT4, INTS1, MUC5B, SYT12, RPS14, GCN1, SLC44A2, CHD4, EIF2AK2, AKAP13,
SAE1, HSP90B1, TSPAN14, CACNG4, SLC38A1, DIAPH3, B4GALT1, HIBADH, NRCAM, MASTL, STIM1, PTPRJ, GFRA1, TPM4, PEAK1, TRIQK, EPHA4, THOC2, HS3ST3A1, MZF1, EXOC6B, NHP2, DIP2C, GPATCH8, AGAP1,
TCF7L2, NCAPD2, ZNF33A, IMMP2L, SNRNP200, PIGL, CACUL1, PRKRIP1, SCD, RNASE1, PTGES3, IFI27, RBM15, LYPD6B, RNASE3, VDAC2, MGST1, RPS6, NCOA1, TLE1, LDLR, RC3H1, LLGL2, DTNB, DIS3L2,
STAT1, IGFBP5, PMEPA1, DGKH, ATP9A, EPN2, SLC4A10, SLC25A25, TTF2, AVL9, LITAF, NUCB1, DSTYK, SIL1, MROH1, HACD3, USP37, IDH2, CD81, RAD51B, ZC3H4, NEO1, RBM39, RNF149
